Organism: Homo sapiens
Source: Harmonizome dataset DeepCoverMOA Drug Mechanisms of Action
Set type: drug perturbation
Association: gene-small molecule associations by differential expression of gene following small molecule perturbation
Measurement: protein expression by mass spectrometry

High expression (100):
CNTRL, RAB36, RAC2, BACH2, COL1A1, CCDC28A, ANGPTL4, MYO3A, EEF1A1, TSC22D2, ITGB2, PLEK, ADCY10, RCHY1, RNF138, LMTK2, IFT70A, DYNC2I1, EID2, NABP2, SLC16A6, ACAP3, CCDC32, ADARB1, JUN,
FAT3, ZFHX4, WWC3, ZNF286A, RAD52, ZCCHC24, AKAP6, SAMTOR, ZC3H12C, RFLNB, NME3, NFE2L2, RNF13, LTBP1, RBMS1, PIP4P2, VIM, GTF3A, ADCK5, SYBU, PCGF5, EMC10, CHCHD2P9, TTC27, KIF26A,
TMPPE, HELB, C4orf33, UBOX5, DOLPP1, MAST1, CCT6B, EIF1AX, VEZT, SERGEF, MYBPC1, ARHGEF39, BCL2L12, CCDC112, CEP152, SUPT4H1, CDC14A, S100A5, POP5, ZNF652, UBE2L6, SELENOM, PNN, RASSF3, SPPL2A,
TPST2, DSCAML1, FAM20C, SSNA1, AZI2, RNF139, ODC1, TMEM39A, LPIN2, ZMYM5, PIAS2, GPR180, ZNF205, TESK1, FCHSD2, QTMAN, KDM3A, LRRC8B, ASNSD1, ZGRF1, NET1, LRP6, CDCA7, APOE, ADCY9

Low expression (99):
- KLHL23 (kelch like family member 23)
- CASZ1 (castor zinc finger 1)
- NIPA1 (NIPA magnesium transporter 1)
- F2RL1 (F2R like trypsin receptor 1)
- LRP4 (LDL receptor related protein 4)
- BDH2 (3-hydroxybutyrate dehydrogenase 2)
- CELSR3 (cadherin EGF LAG seven-pass G-type receptor 3)
- EMILIN2 (elastin microfibril interfacer 2)
- CNTNAP1 (contactin associated protein 1)
- PIP5K1C (phosphatidylinositol-4-phosphate 5-kinase type 1 gamma)
- TNFRSF1A (TNF receptor superfamily member 1A)
- ALDH8A1 (aldehyde dehydrogenase 8 family member A1)
- CAMTA1 (calmodulin binding transcription activator 1)
- INO80D (INO80 complex subunit D)
- ELAPOR2 (endosome-lysosome associated apoptosis and autophagy regulator family member 2)
- ENTPD2 (ectonucleoside triphosphate diphosphohydrolase 2)
- CD46 (CD46 molecule)
- MPV17L2 (MPV17 mitochondrial inner membrane protein like 2)
- INPP5J (inositol polyphosphate-5-phosphatase J)
- FZD1 (frizzled class receptor 1)
- MBP (myelin basic protein)
- PRMT2 (protein arginine methyltransferase 2)
- SEPTIN7 (septin 7)
- MT-CO1 (mitochondrially encoded cytochrome c oxidase I)
- MT1F (metallothionein 1F)
- FSIP2 (fibrous sheath interacting protein 2)
- OTC (ornithine transcarbamylase)
- DMGDH (dimethylglycine dehydrogenase)
- NDFIP1 (Nedd4 family interacting protein 1)
- SLC38A7 (solute carrier family 38 member 7)
- DNAH1 (dynein axonemal heavy chain 1)
- METTL26 (methyltransferase like 26)
- SDF4 (stromal cell derived factor 4)
- ARAP2 (ArfGAP with RhoGAP domain, ankyrin repeat and PH domain 2)
- MCF2L (MCF.2 cell line derived transforming sequence like)
- LSM5 (LSM5 homolog, U6 small nuclear RNA and mRNA degradation associated)
- ABCA3 (ATP binding cassette subfamily A member 3)
- UBE2B (ubiquitin conjugating enzyme E2 B)
- BPTF (bromodomain PHD finger transcription factor)
- WIPI1 (WD repeat domain, phosphoinositide interacting 1)
- GNB5 (G protein subunit beta 5)
- CCDC158 (coiled-coil domain containing 158)
- PDGFRL (platelet derived growth factor receptor like)
- LAPTM4A (lysosomal protein transmembrane 4 alpha)
- RNF130 (ring finger protein 130)
- SLC3A2 (solute carrier family 3 member 2)
- SLC2A13 (solute carrier family 2 member 13)
- MIMS2 (mitochondrial inner membrane structural 2)
- ZNF3 (zinc finger protein 3)
- SH3BP2 (SH3 domain binding protein 2)
- MLH3 (mutL homolog 3)
- DMD (dystrophin)
- KLHL15 (kelch like family member 15)
- ACVR1B (activin A receptor type 1B)
- NUDT16 (nudix hydrolase 16)
- TSPAN3 (tetraspanin 3)
- PTPRD (protein tyrosine phosphatase receptor type D)
- HMGB2 (high mobility group box 2)
- USP48 (ubiquitin specific peptidase 48)
- MFSD6 (major facilitator superfamily domain containing 6)
- TMC4 (transmembrane channel like 4)
- TVP23C (trans-golgi network vesicle protein 23 homolog C)
- DENND3 (DENN domain containing 3)
- WDR20 (WD repeat domain 20)
- ABTB2 (ankyrin repeat and BTB domain containing 2)
- NAT9 (N-acetyltransferase 9)
- CD63 (CD63 molecule)
- LIX1L (limb and CNS expressed 1 like)
- ADCY6 (adenylate cyclase 6)
- MPZL2 (myelin protein zero like 2)
- MIGA1 (mitoguardin 1)
- AASS (aminoadipate-semialdehyde synthase)
- LAMP2 (lysosome associated membrane protein 2)
- TTYH3 (tweety family member 3)
- ITM2B (integral membrane protein 2B)
- CR2 (complement C3d receptor 2)
- BICRA (BRD4 interacting chromatin remodeling complex associated protein)
- PLPP2 (phospholipid phosphatase 2)
- LPIN1 (lipin 1)
- MRPS18C (mitochondrial ribosomal protein S18C)
- JAK3 (Janus kinase 3)
- SHANK2 (SH3 and multiple ankyrin repeat domains 2)
- MPDZ (multiple PDZ domain crumbs cell polarity complex component)
- NKD2 (NKD inhibitor of Wnt signaling pathway 2)
- DHRS3 (dehydrogenase/reductase 3)
- ERBB3 (erb-b2 receptor tyrosine kinase 3)
- ESAM (endothelial cell adhesion molecule)
- SCMH1 (Scm polycomb group protein homolog 1)
- ABHD13 (abhydrolase domain containing 13)
- IFITM3 (interferon induced transmembrane protein 3)
- DCUN1D3 (defective in cullin neddylation 1 domain containing 3)
- PLAUR (plasminogen activator, urokinase receptor)
- MT-CO2 (mitochondrially encoded cytochrome c oxidase II)
- ALDOB (aldolase, fructose-bisphosphate B)
- MOCOS (molybdenum cofactor sulfurase)
- ABCC10 (ATP binding cassette subfamily C member 10)
- GPRC5A (G protein-coupled receptor class C group 5 member A)
- B2M (beta-2-microglobulin)
- PTPRK (protein tyrosine phosphatase receptor type K)

Set: TCS PIM-1 1
Link: https://pubchem.ncbi.nlm.nih.gov/compound/1235170
